# CRCGN016_MCF10A.TP53.M_24H:H13

Organism: Homo sapiens
Source: Harmonizome dataset Carcinogenome Chemical Perturbation Carcinogenicity Signatures
Set type: small molecule perturbation
Association: gene-small molecule perturbation associations by differential expression of gene following small molecule perturbation
Measurement: gene expression by L1000 assay

barium chloride dihydrate 101.98 um perturbation at 24 h in MCF10A.TP53.M (Carcinogenome)

Increased expression (18):
BMP4, CIAO3, TSEN2, GPER1, KDM5D, TCFL5, H1-0, KLHL21, HBA1, DDX3Y, EIF1AY, TPD52L2, CCNA1, DDX10, NFATC3, TERF2, CKAP2, PSTPIP1

Decreased expression (18):
CTNND1 EIF5 SUPV3L1 POLG2 TRIB3 PFN1 SMC1A MSN TLE1 KDM5C PARP12 SST SIAH1 HMGN3 ATP11B ZNF587 KDM6A ZNF26
